Gene set: BRD-U61997977_WZ-4-145_MCF10A_24_h_1.11_um
Species: Homo sapiens
Database: Harmonizome dataset LINCS L1000 CMAP Signatures of Differentially Expressed Genes for Small Molecules
Set type: small molecule perturbation
Association: gene-small molecule associations by differential expression of gene following small molecule perturbation
Measurement: gene expression by L1000 assay

Increased expression (101):
TMPRSS2, LXN, NEFH, FBLN1, CXCL12, ANXA11, ELF3, RARRES1, HMGN3, SCPEP1, TCEAL4, TSPAN1, H2AC25, CYP1B1, CTSK, BTG1, ITGB4, IFI27, EPS8L2, TUBB6, TSC22D3, TRIM22, TAGLN, FBLN2, TRIM29,
SLPI, TP53, AQP3, CYP4B1, CSTA, CP, CYFIP2, INAVA, CHRDL1, ADIRF, CLDN3, CLDN7, 1060P11.3, HSD11B2, S100A8, SH3BGRL, TFAP2A, PTGS1, PTGIS, PDCD4, AHNAK2, KRT19, EIF3F, LCN2, MYL9,
XIST, ADGRG1, CILP, IL1B, APOD, C14orf132, GRN, TPM1, GSN, EFNA1, PPOX, CD24, CDH3, PDZK1IP1, MFAP5, PPL, MME, DCN, SPINT1, GLUL, CFD, IRS2, SCUBE2, CLIC5, BASP1,
MGLL, VNN1, TXNIP, PRSS8, IFITM1, OPTN, PEX11A, SCGB1A1, CAPN1, SCNN1A, PERP, CCN5, LGALS3BP, CTBP2, HSPB1, CRYAB, S100A14, LDHB, FBLN5, GAS1, ASS1, SORBS1, ADH1B, ESRP1, MUC1,
CDH1

Decreased expression (30):
BLMH, RNF128, SPP1, VCAM1, SCML1, IQGAP2, RPS4Y1, SPRY2, REEP5, HHEX, RFC2, HGF, DDX3Y, HBEGF, TM4SF1, NAV3, EPHA3, LMO4, TFF3, SORD, FOSL1, IL13RA2, POPDC3, ELP1, LRRC17,
TLR4, PSPH, NIBAN1, EIF1AY, KDM5D
